1nM E2 treated, 24 hours GSE27375 mcf7:495
Homo sapiens, Enrichr library MCF7 Perturbations from GEO

Study: GSE27375
Set type: genes differentially expressed in MCF7 cells after a perturbation
Resource: http://www.ncbi.nlm.nih.gov/geo/

Up-regulated or higher (281):
CLPSL2, PGAM1, TH, TIMM10, CENPL, RET, FAM216A, NLN, GAL, FABP5, MOCS2, SYBU, TEDC2, TK1, LMO1, PCP4, GPR37L1, AHSA1, SFXN2, KCNK6, NMRK1, TUBB, CTXN1, PODXL, TUBG1,
HEY2, SLC39A6, RBP7, CUEDC1, PRSS53, SLC6A6, SIAH2, ZFP36, FSCN1, VASN, SCNN1B, PGR, DDIAS, KCNF1, TUBA3D, PDZK1, TTL, HSPB8, SGK3, FJX1, PITPNC1, LRIG1, CALCR, NR5A2, CXCL12,
SERPINA3, IGFBP4, CXXC5, MSANTD3, NOC3L, ISG20, PPFIA4, TYMS, LOC81691, CCM2L, TSKU, TOP2A, GPR68, PGAM4, RPL36A, XRCC3, NAB2, CENPO, PFKFB3, PKIB, CBR3, MTFP1, PPAN, FABP6, ZSWIM6,
OSTF1, SLC7A2, RPL29, LOC93622, PLAC1, ORC1, YBX1, NIPAL1, ANKRD33, SYNDIG1, FKBP5, TFF2, PFKFB4, FKBP4, CDCA8, PRAG1, ASB13, BRI3BP, WWC1, ANXA9, MRPL12, CCNA2, FCMR, ATP1B1, HOXC4,
ARMCX6, MYO19, CYP1B1, HERC5, POLA2, THBS1, FAM241B, FANCD2, UNC119, AURKB, IL17RB, CEMIP2, CDC45, MTHFD1L, SOX3, PPME1, NPM3, SERPINA1, SLC7A5, TUBB6, CDCA2, CDCA5, MAD2L1, SMOX, HPDL,
GREB1, CAD, PTGR1, RAI14, PRSS23, RPRML, SACK1D, TMEM64, AMFR, TUBB2B, TMEM97, INSYN1, PLCG2, A4GALT, E2F7, HJURP, MGP, DHRS2, BYSL, FEN1, DTNA, PLEKHH1, H4C3, MELK, DEGS2,
ACAT2, DOK7, PIP4K2A, TLN2, LIG1, EEIG1, NEIL2, UBE2T, SNX5, RBM24, TICRR, P4HA2, PPP2R2C, MICB, SLC3A2, PLEK2, ACOX2, CITED4, LYRM1, ABCB6, PHLDA1, COA7, RRM2, NRIP1, RNASEH2A,
PSMG1, FHDC1, CEP55, DPYSL4, PSAT1, CENPK, NOS1AP, PRKCQ, LOXL3, CTSD, CDCA7, LOC284023, SPC24, LRP8, PAM, PDSS1, SYTL4, CALB2, WFS1, LONRF2, TRIP13, PDCD5, SLC25A15, UHRF1, SLC22A5,
FGFBP2, RBBP8, TENT5C, GLA, ITPKA, EPDR1, IPO4, MIR503HG, DEPTOR, SLC29A1, SSTR2, JAK2, CYP26B1, TFF3, GINS4, NPY5R, SUSD3, C1QTNF6, RMI1, GPRIN1, SPINK4, TPD52L1, RAPGEFL1, LKAAEAR1, MNS1,
NCAPG, FCRLB, SRPK1, TIPARP, NME1, HOXC6, JUND, RERG, TNFRSF21, CTPS1, PLEKHO1, MOCOS, TMEM120B, LOC157860, ALDOC, MREG, RHOD, SGO1, LHX4, ANKRD37, FHL2, ADAMTSL5, CCDC34, CHPT1, CACYBP,
PTGES, FAM25A, CASTOR1, RPS7, EME1, TFF1, CYP4F11, SPC25, PKMYT1, EXO1, SMTNL2, KCTD6, TFAP2C, TUBB3, FOXC1, CCNA1, PDLIM3, IL27RA, ZIC2, TIAM1, CCDC110, CELSR2, ASNS, KRT13, TLCD3A,
CENPN, DHCR7, PIMREG, POC1A, CENPA, CDKN3

Down-regulated or lower (319):
RERE, ATP2A3, LMBRD1, LAMB2, CMTM8, DNAJC15, PHYKPL, NFIX, FAM107B, PTGER4, SMPDL3A, COBL, CRACR2B, HEBP1, ALDH6A1, CRACDL, SPANXA1, ZNF704, BMPR2, CITED2, ZFHX3, IGSF3, KHNYN, COMT, TTC12,
PCDH18, CABLES1, DDR1, KRT7, PACSIN2, SMAD6, CRIP1, SPIRE1, TNS3, RPL15, ESR1, CREB3L4, S1PR3, ELF3, ACSL3, HCAR1, LOC283070, SLC12A2, SIX4, MKNK2, ATP6V1G1, FOXD2, ERBB3, IGFBP5, SACK1B,
HBP1, CHST15, C1orf21, KYNU, RBL2, GSTM3, ACAA2, EFNA1, COQ10A, NDRG1, TECPR1, KDM5B, ATP2C2, BCAS3, PMEL, ZNF467, SDC1, LDOC1, ACSS1, CYFIP2, PLBD1, TMEM150A, TTC3, PROM2, RHBDF1,
OGA, ATOSA, H3C10, CKMT1B, ITPR1, LRP10, SAT1, RIPOR1, TMEM205, ARHGEF6, LRATD2, MVP, SH3BP4, DRAM1, TP53INP1, SPANXB1, MMP9, TMEM135, ATP6V1A, RNF43, C17orf58, REEP5, SEMA4A, SERPINB1, ERBB2,
PGM5, S100A16, SPDEF, CBX6, LYPD3, RAP1GAP, EPN3, CASTOR3P, FGGY, SDC4, INHBB, MAOA, DLK1, HILPDA, KCNJ8, MYLIP, BAG3, H2AC6, TFPI, OSBPL10, BTG1, CCDC83, ZBTB10, MYO1B, EPB41L5,
SLC2A10, SMAD3, CMBL, SIDT2, TBC1D9, DCPH1, RNF144B, ARHGAP39, PRKCD, ZNF217, RFX5, CDC42EP4, ITPRIPL2, TARP, UGT1A6, H2AC20, CERS6, GNS, TLE2, CDKN1A, IRF2BPL, GSAP, ACP3, TMC4, CORO2A,
PPFIBP2, RAB40B, SREBF1, LRRC26, CDH1, DCAF4, LIN7A, NOTCH3, PRSS8, ST6GALNAC2, PIK3IP1, CRABP2, PLEKHF2, CANT1, CREBRF, NPNT, ARL6IP5, VTCN1, MANBA, EFHD1, ZMIZ1, APP, CXCR4, YPEL3, DCP2,
KLF9, PLGRKT, NEU1, SPANXD, FFAR2, CTDSP2, MYH9, SGCG, FBN2, BIK, SIDT1, TACC1, ARHGEF37, TXNIP, TUFT1, ECH1, CD55, H2BC21, ASAP3, GPRC5A, ABCC5, SEC16A, ARHGAP32, TSPAN9, TSPAN31,
ID3, IRX3, TMEM59, H2AC18, LITAF, MB, TRAK2, TSC22D3, BAMBI, RRAS, ATP2B1-AS1, CCDC183, MEF2D, HID1, MGAT4A, PTPRF, ESYT2, KRT86, SGSM2, GAPVD1, CCDC125, MMP16, KITLG, DOK4, PINK1,
ERMP1, KIAA0513, PNPLA7, ID1, RAB26, TMEM150C, GATA3, YPEL5, SHISA2, FNBP1, MEG3, ARID5B, PLLP, FAM234B, GPR160, FAM167A, PLEKHF1, CCNG2, NIPAL3, PCMTD1, RPRM, H4C8, COMMD7, DKK1, SPANXA2,
HPS3, BCAS1, ANXA2R, SASH1, PRRT3, TACSTD2, SLC38A1, TIMP3, SLC16A5, TM4SF1, H3C11, PBX1, ZG16B, KIAA1217, TRIL, BCAR3, PXMP4, ZDHHC7, RUSC1, WDSUB1, FBP1, IFNGR2, DYNLRB2, MIMS2, CEACAM6,
SELENBP1, MYO6, AFAP1L2, C9orf152, BICDL2, SUSD2, RBKS, CAMK2N1, RAB27B, PRRC1, SPTSSB, PMP22, C1orf115, PLEKHA6, FAM110B, IER3, ATP8B2, PMEPA1, ID2, PYROXD2, GTF2IP1, TGFB3, ADIPOR2, PCED1B, ABCB4,
SUOX, UBE2H, ALDH4A1, ZNF14, CGN, TMEM105, GALNT10, TRAM2, FOXA1, H2BC5, NEDD4L, FZD4, MXD4, GPD1L, RND1, IRF1, GLTP, H2AC25, MUC1
